Organism: Homo sapiens
Source: Harmonizome dataset CMAP Signatures of Differentially Expressed Genes for Small Molecules
Set type: small molecule perturbation
Association: gene-small molecule associations by differential expression of gene following small molecule perturbation
Measurement: gene expression by microarray

Increased expression (98):
PRLR, SPTLC3, DENND5B, MAP1A, ULBP1, HAAO, STATH, CD248, IGFBP5, NRG2, WIPF1, DLC1, GABBR2, C6, ETV4, DRD1, ALDOB, ICOSLG, KIDINS220, TAGLN3, ESR1, MIER2, ZNF280A, ATPAF2, PTGDS,
PLTP, GRM1, SPAG8, BLTP3B, ARSD, NF1, LAMC2, SLC12A8, CREBBP, SORCS3, KLK13, OLFML2A, NEUROD4, GAS7, IDI2-AS1, ERC2-IT1, CRYBB2P1, ELOA2, N4BP2L1, INHBA, BMP1, PDE4B, LAMA2, GGA1, CDK6,
CYP3A5, LOC157562, MAGEA5P, CHN2, EXOSC1, KIF1C, FHL1, SSX3, KCNA6, KCNIP2, GPR161, LOC100131510, MDM2, BTNL3, CNKSR2, ITPK1, HPX, IL12RB1, RUNX1, NOX1, DNAJA4, FAM182B, TUBA3C, TIMP3, VAV2,
ELSPBP1, YPEL1, NPC1, CYTH4, ELL, ZMAT4, SCN11A, ECE1, MUC3B, RGS12, ZC3H7B, ZNF639, CDHR1, GVINP1, SAMD9, GPR3, RAC2, PTHLH, HSD3B1, DMXL2, WIZ, BCO1, IL18

Decreased expression (96):
- THNSL1 (threonine synthase like 1)
- ZNF365 (zinc finger protein 365)
- SKI (SKI proto-oncogene)
- ITFG2 (integrin alpha FG-GAP repeat containing 2)
- ASIC3 (acid sensing ion channel subunit 3)
- SCD5 (stearoyl-CoA desaturase 5)
- S100A4 (S100 calcium binding protein A4)
- ZNF16 (zinc finger protein 16)
- MMP15 (matrix metallopeptidase 15)
- KIF13A (kinesin family member 13A)
- ANKEF1 (ankyrin repeat and EF-hand domain containing 1)
- MAB21L4 (mab-21 like 4)
- SLC2A8 (solute carrier family 2 member 8)
- CAPRIN2 (caprin family member 2)
- CRY2 (cryptochrome circadian regulator 2)
- SPTBN2 (spectrin beta, non-erythrocytic 2)
- ADAP2 (ArfGAP with dual PH domains 2)
- KLK5 (kallikrein related peptidase 5)
- NRGN (neurogranin)
- C1orf159 (chromosome 1 open reading frame 159)
- AGO1 (argonaute RISC component 1)
- TTC33 (tetratricopeptide repeat domain 33)
- SYBU (syntabulin)
- ROM1 (retinal outer segment membrane protein 1)
- H2AC16 (H2A clustered histone 16)
- DDX31 (DEAD-box helicase 31)
- IFT140 (intraflagellar transport 140)
- LINC03124 (long independently transcribed non-coding RNA 3124)
- PITPNM1 (phosphatidylinositol transfer protein membrane associated 1)
- WDR25 (WD repeat domain 25)
- S100A2 (S100 calcium binding protein A2)
- TBC1D2 (TBC1 domain family member 2)
- EFNA3 (ephrin A3)
- RAB3D (RAB3D, member RAS oncogene family)
- CCDC69 (coiled-coil domain containing 69)
- SLC27A6 (solute carrier family 27 member 6)
- MFSD12 (major facilitator superfamily domain containing 12)
- CD82 (CD82 molecule)
- NPTX1 (neuronal pentraxin 1)
- MFSD11 (major facilitator superfamily domain containing 11)
- PARD6A (par-6 family cell polarity regulator alpha)
- ACSF2 (acyl-CoA synthetase family member 2)
- SLC46A3 (solute carrier family 46 member 3)
- HDAC7 (histone deacetylase 7)
- DDIT3 (DNA damage inducible transcript 3)
- THBS3 (thrombospondin 3)
- CYP4B1 (cytochrome P450 family 4 subfamily B member 1)
- EDAR (ectodysplasin A receptor)
- GALK1 (galactokinase 1)
- GNG4 (G protein subunit gamma 4)
- PGBD5 (piggyBac transposable element derived 5)
- ALG12 (ALG12 alpha-1,6-mannosyltransferase)
- RFNG (RFNG O-fucosylpeptide 3-beta-N-acetylglucosaminyltransferase)
- ETNK2 (ethanolamine kinase 2)
- NDST2 (N-deacetylase and N-sulfotransferase 2)
- POLR1HASP (POLR1H antisense, pseudogene)
- TRAIP (TRAF interacting protein)
- TENT5C (terminal nucleotidyltransferase 5C)
- CLUHP3 (CLUH pseudogene 3)
- HOXA4 (homeobox A4)
- PROS1 (protein S)
- HTR1E (5-hydroxytryptamine receptor 1E)
- IPO8 (importin 8)
- CYP4F12 (cytochrome P450 family 4 subfamily F member 12)
- CLIP4 (CAP-Gly domain containing linker protein family member 4)
- KDM5C (lysine demethylase 5C)
- MVP (major vault protein)
- POM121 (POM121 transmembrane nucleoporin)
- GMPR (guanosine monophosphate reductase)
- TFAP4 (transcription factor AP-4)
- OPA3 (outer mitochondrial membrane lipid metabolism regulator OPA3)
- ELOVL4 (ELOVL fatty acid elongase 4)
- BAP1 (BRCA1 associated deubiquitinase 1)
- FAM204A (family with sequence similarity 204 member A)
- OR7E156P (olfactory receptor family 7 subfamily E member 156 pseudogene)
- STON1 (stonin 1)
- ACTL8 (actin like 8)
- BCL11B (BCL11 transcription factor B)
- TMUB2 (transmembrane and ubiquitin like domain containing 2)
- LIN7B (lin-7 cell polarity scaffold B)
- XRCC1 (X-ray repair cross complementing 1)
- PGGT1B (protein geranylgeranyltransferase type I subunit beta)
- HOXC5 (homeobox C5)
- ERN2 (endoplasmic reticulum to nucleus signaling 2)
- AARSD1 (alanyl-tRNA synthetase domain containing 1)
- TAF4B (TATA-box binding protein associated factor 4b)
- PRKX (protein kinase cAMP-dependent X-linked catalytic subunit)
- MANSC1 (MANSC domain containing 1)
- FER (FER tyrosine kinase)
- GNG13 (G protein subunit gamma 13)
- CBL (Cbl proto-oncogene)
- ZDHHC14 (zDHHC palmitoyltransferase 14)
- ITGA5 (integrin subunit alpha 5)
- VIPR1 (vasoactive intestinal peptide receptor 1)
- STBD1 (starch binding domain 1)
- MPP3 (MAGUK p55 scaffold protein 3)

Gene list: trimipramine-3342
